Organism: Homo sapiens
Source: Harmonizome dataset Tahoe Therapeutics Tahoe 100M Perturbation Atlas
Set type: drug perturbation
Association: gene-drug perturbation associations by differential expression of gene following drug perturbation
Measurement: gene expression by RNA-seq

Increased expression (100):
- MEST (mesoderm specific transcript)
- CADM2 (cell adhesion molecule 2)
- IMMP2L (inner mitochondrial membrane peptidase subunit 2)
- MEOX2 (mesenchyme homeobox 2)
- NFIB (nuclear factor I B)
- HMGA2 (high mobility group AT-hook 2)
- KAZN (kazrin, periplakin interacting protein)
- ARIH1 (ariadne RBR E3 ubiquitin protein ligase 1)
- FNDC3B (fibronectin type III domain containing 3B)
- CDK6 (cyclin dependent kinase 6)
- HIVEP2 (HIVEP zinc finger 2)
- SRRM2 (serine/arginine repetitive matrix 2)
- RPL23 (ribosomal protein L23)
- SEPTIN11 (septin 11)
- MSRB3 (methionine sulfoxide reductase B3)
- FTL (ferritin light chain)
- VPS13B (vacuolar protein sorting 13 homolog B)
- QKI (QKI, KH domain containing RNA binding)
- TMSB10 (thymosin beta 10)
- RPL3 (ribosomal protein L3)
- MED13L (mediator complex subunit 13L)
- B3GALT1 (beta-1,3-galactosyltransferase 1)
- WWC2 (WW and C2 domain containing 2)
- AFF4 (ALF transcription elongation factor 4)
- ZCCHC7 (zinc finger CCHC-type containing 7)
- MEIS2 (Meis homeobox 2)
- RERE (arginine-glutamic acid dipeptide repeats)
- PCBP2 (poly(rC) binding protein 2)
- ELOVL5 (ELOVL fatty acid elongase 5)
- GPHN (gephyrin)
- CTBP2 (C-terminal binding protein 2)
- RPL11 (ribosomal protein L11)
- PBX3 (PBX homeobox 3)
- MT2A (metallothionein 2A)
- HSP90AB1 (heat shock protein 90 alpha family class B member 1)
- RHEB (Ras homolog, mTORC1 binding)
- CRY1 (cryptochrome circadian regulator 1)
- NBAS (NBAS subunit of NRZ tethering complex)
- PITPNC1 (phosphatidylinositol transfer protein cytoplasmic 1)
- DLG1 (discs large MAGUK scaffold protein 1)
- BAZ2B (bromodomain adjacent to zinc finger domain 2B)
- KMT2E (lysine methyltransferase 2E (inactive))
- CSDE1 (cold shock domain containing E1)
- EZH2 (enhancer of zeste 2 polycomb repressive complex 2 subunit)
- CRIM1 (cysteine rich transmembrane BMP regulator 1)
- SRPK2 (SRSF protein kinase 2)
- COL5A2 (collagen type V alpha 2 chain)
- RBM39 (RNA binding motif protein 39)
- COPA (coat protein complex I subunit alpha)
- TPK1 (thiamin pyrophosphokinase 1)
- UTRN (utrophin)
- ADAM17 (ADAM metallopeptidase domain 17)
- RC3H1 (ring finger and CCCH-type domains 1)
- NUFIP2 (nuclear FMR1 interacting protein 2)
- TBL1X (transducin beta like 1 X-linked)
- NDRG1 (N-myc downstream regulated 1)
- ASPH (aspartate beta-hydroxylase)
- HUWE1 (HECT, UBA and WWE domain containing E3 ubiquitin protein ligase 1)
- NPTN (neuroplastin)
- RPL26 (ribosomal protein L26)
- RPS3 (ribosomal protein S3)
- CD55 (CD55 molecule (Cromer blood group))
- GBE1 (1,4-alpha-glucan branching enzyme 1)
- ADIPOR2 (adiponectin receptor 2)
- HIPK2 (homeodomain interacting protein kinase 2)
- EXT1 (exostosin glycosyltransferase 1)
- WDR26 (WD repeat domain 26)
- OSBPL9 (oxysterol binding protein like 9)
- SLC25A5 (solute carrier family 25 member 5)
- PDGFC (platelet derived growth factor C)
- ATXN2 (ataxin 2)
- SCAF8 (SR-related CTD associated factor 8)
- UST (uronyl 2-sulfotransferase)
- SAMD4A (sterile alpha motif domain containing 4A)
- BIRC6 (baculoviral IAP repeat containing 6)
- JARID2 (jumonji and AT-rich interaction domain containing 2)
- BCAS3 (BCAS3 microtubule associated cell migration factor)
- FBXW7 (F-box and WD repeat domain containing 7)
- CSNK1A1 (casein kinase 1 alpha 1)
- ALCAM (activated leukocyte cell adhesion molecule)
- CSPP1 (centrosome and spindle pole associated protein 1)
- CALU (calumenin)
- FMNL2 (formin like 2)
- PDS5B (PDS5 cohesin associated factor B)
- FAM13A (family with sequence similarity 13 member A)
- MNAT1 (MNAT1 component of CDK activating kinase)
- NCOR2 (nuclear receptor corepressor 2)
- PRKD1 (protein kinase D1)
- GPBP1 (GC-rich promoter binding protein 1)
- SPPL3 (signal peptide peptidase like 3)
- NALF1 (NALCN channel auxiliary factor 1)
- RPS19 (ribosomal protein S19)
- TMF1 (TATA element modulatory factor 1)
- RAD51B (RAD51 paralog B)
- SIPA1L1 (signal induced proliferation associated 1 like 1)
- AFG2A (AAA ATPase AFG2A)
- INVS (inversin)
- SEM1 (SEM1 26S proteasome subunit)
- SON (SON DNA and RNA binding protein)
- KMT2C (lysine methyltransferase 2C)

Decreased expression (100):
- VIM (vimentin)
- PEG10 (paternally expressed 10)
- CENPF (centromere protein F)
- IER3 (immediate early response 3)
- ARL6IP1 (ARL6 interacting reticulophagy regulator 1)
- RPLP0 (ribosomal protein lateral stalk subunit P0)
- ACTG1 (actin gamma 1)
- RPS6 (ribosomal protein S6)
- RPLP1 (ribosomal protein lateral stalk subunit P1)
- BCOR (BCL6 corepressor)
- TOP2A (DNA topoisomerase II alpha)
- MGP (matrix Gla protein)
- RPS8 (ribosomal protein S8)
- TPT1 (tumor protein, translationally-controlled 1)
- KPNB1 (karyopherin subunit beta 1)
- RPS24 (ribosomal protein S24)
- LDHA (lactate dehydrogenase A)
- PDE4D (phosphodiesterase 4D)
- DEK (DEK proto-oncogene)
- MKI67 (marker of proliferation Ki-67)
- FTH1 (ferritin heavy chain 1)
- RPL35A (ribosomal protein L35a)
- SOX4 (SRY-box transcription factor 4)
- HMGB2 (high mobility group box 2)
- RBPJ (recombination signal binding protein for immunoglobulin kappa J region)
- TPR (translocated promoter region, nuclear basket protein)
- SMC3 (structural maintenance of chromosomes 3)
- XPO1 (exportin 1)
- RAD21 (RAD21 cohesin complex component)
- HSP90B1 (heat shock protein 90 beta family member 1)
- RPL38 (ribosomal protein L38)
- KIF11 (kinesin family member 11)
- COL1A2 (collagen type I alpha 2 chain)
- GAPDH (glyceraldehyde-3-phosphate dehydrogenase)
- DDX50 (DExD-box helicase 50)
- RPS2 (ribosomal protein S2)
- WWOX (WW domain containing oxidoreductase)
- HSP90AA1 (heat shock protein 90 alpha family class A member 1)
- YWHAE (tyrosine 3-monooxygenase/tryptophan 5-monooxygenase activation protein epsilon)
- ZMYND8 (zinc finger MYND-type containing 8)
- PABPC1 (poly(A) binding protein cytoplasmic 1)
- EIF3A (eukaryotic translation initiation factor 3 subunit A)
- RPL37 (ribosomal protein L37)
- BUB3 (BUB3 mitotic checkpoint protein)
- RPL34 (ribosomal protein L34)
- SCD (stearoyl-CoA desaturase)
- HSPD1 (heat shock protein family D (Hsp60) member 1)
- MIS18BP1 (MIS18 binding protein 1)
- WAC (WW domain containing adaptor with coiled-coil)
- PDK4 (pyruvate dehydrogenase kinase 4)
- SLC25A36 (solute carrier family 25 member 36)
- JMJD1C (jumonji domain containing 1C)
- PDIA3 (protein disulfide isomerase family A member 3)
- CALM2 (calmodulin 2)
- NCAPG (non-SMC condensin I complex subunit G)
- RPS11 (ribosomal protein S11)
- PHIP (PHIP subunit of CUL4-Ring ligase complex)
- CKAP2 (cytoskeleton associated protein 2)
- FNIP1 (folliculin interacting protein 1)
- GTF2IRD1 (GTF2I repeat domain containing 1)
- TRIO (trio Rho guanine nucleotide exchange factor)
- RPS15 (ribosomal protein S15)
- KLHL24 (kelch like family member 24)
- NUCKS1 (nuclear casein kinase and cyclin dependent kinase substrate 1)
- PTPN11 (protein tyrosine phosphatase non-receptor type 11)
- DOCK3 (dedicator of cytokinesis 3)
- RSL1D1 (ribosomal L1 domain containing 1)
- PPME1 (protein phosphatase methylesterase 1)
- RAI1 (retinoic acid induced 1)
- SF1 (splicing factor 1)
- KIF13B (kinesin family member 13B)
- KDM5B (lysine demethylase 5B)
- GOLM2 (golgi membrane protein 2)
- LOC112694756 (uncharaterized LOC112694756)
- ITGB1 (integrin subunit beta 1)
- MTUS1 (microtubule associated scaffold protein 1)
- UBE2E1 (ubiquitin conjugating enzyme E2 E1)
- CFAP97 (cilia and flagella associated protein 97)
- XPO7 (exportin 7)
- WSB1 (WD repeat and SOCS box containing 1)
- UBA2 (ubiquitin like modifier activating enzyme 2)
- SRP72 (signal recognition particle 72)
- KIF18B (kinesin family member 18B)
- PDS5A (PDS5 cohesin associated factor A)
- TMSB4X (thymosin beta 4 X-linked)
- TENT4A (terminal nucleotidyltransferase 4A)
- ZNF292 (zinc finger protein 292)
- ECT2 (epithelial cell transforming 2)
- DHX9 (DExH-box helicase 9)
- ANXA2 (annexin A2)
- CKAP5 (cytoskeleton associated protein 5)
- HDLBP (high density lipoprotein binding protein)
- ZNF93 (zinc finger protein 93)
- IRF2BP2 (interferon regulatory factor 2 binding protein 2)
- TOP2B (DNA topoisomerase II beta)
- TM9SF3 (transmembrane 9 superfamily member 3)
- TLK1 (tousled like kinase 1)
- RAN (RAN, member RAS oncogene family)
- VPS26A (VPS26 retromer complex component A)
- TASOR2 (transcription activation suppressor family member 2)

Gene list: Diammonium Glycyrrhizinate_AN3 CA
Diammonium Glycyrrhizinate perturbation in AN3 CA cell line (Tahoe Therapeutics)
